Set: AC-99-ZN13_0.01uM
Species: Homo sapiens
Database: Harmonizome dataset NIBR DRUG-seq U2OS MoA Box Gene Expression Profiles
Description: Dose=0.01uM, Ethoxzolamide, CA2 inhibitor;CA4 inhibitor;CA1 inhibitor;CA7 inhibitor targeting CA1, CA3, CA4, CA5A, CA7, CA8, CA11, CA5B, CA10 (Novartis, 3295)
Link: https://pubchem.ncbi.nlm.nih.gov/compound/3295
Set type: drug perturbation
Association: gene-drug perturbation associations by differential expression of gene following drug perturbation
Measurement: gene expression by RNA-seq

Increased expression (4):
- TIMM8B (translocase of inner mitochondrial membrane 8 homolog B)
- NME1 (NME/NM23 nucleoside diphosphate kinase 1)
- NDUFA11 (NADH:ubiquinone oxidoreductase subunit A11)
- CSNK2B (casein kinase 2 beta)
